Organism: Homo sapiens
Source: Harmonizome dataset LINCS L1000 CMAP Signatures of Differentially Expressed Genes for Small Molecules
Set type: small molecule perturbation
Association: gene-small molecule associations by differential expression of gene following small molecule perturbation
Measurement: gene expression by L1000 assay

Increased expression (90):
1060P11.3 CDH1 CP SH3BGRL GSDMB PACSIN2 RARRES1 PHGDH ACKR3 BEX1 DDIT4 UCP2 CDK5RAP3 MXI1 QPRT PBLD WFDC2 CTSA TXNIP H2BC5 DIAPH2 PRSS8 ABHD4 TSPAN6 SLC1A1
FGFR2 RAP1GAP RNASE1 TUBA1A TPP1 SLC3A1 RNASET2 VAT1 SULT1A1 PSPH KCNMA1 MTSS1 FOXO4 TFEC SGK1 SCPEP1 CREBL2 RABAC1 GRN ACSF2 FGG CDH17 NBPF10 TMC5 KLHL24
DEFB1 NUPR1 BASP1 CST3 CTSH MAPKAPK2 GLRX ITM2C MVP DDX17 RAB13 PCK2 MGST3 BTG1 SELENOP IGFBP2 PAN2 WDTC1 NPC2 GSN H2AC6 PLCB1 PSAP FAM13A PROM1
HBB BIK ERBB3 SOX4 MUC5B TNFSF10 ELF3 SNHG32 LAMP2 TNNT1 FCGBP AGR2 IFI6 HSD17B11 PROS1

Decreased expression (66):
CXCL8, ABCE1, EIF1AX, JMJD6, IFI16, SLC5A6, KIF20A, SERPINE2, PPAT, POLE2, MRTO4, PAICS, SRM, CCNA2, IER3, RAN, RGS4, NELL2, MCM4, EFEMP1, CDK1, IFRD2, STC1, CEMIP, SUV39H1,
PHLDA1, MCM6, CTPS1, HLA-DQA1, P2RX5, SFN, NOP16, TNC, RRM1, CCDC86, ABLIM1, PUS7, NME1, CAVIN1, C1QBP, NID1, SHC1, RPL38, FOSL1, FABP5, H2AX, COL1A1, RPP40, EMG1, PHLDA2,
MYC, GINS2, LTF, SRSF2, AEBP1, NOP56, CTNNAL1, CPE, PNO1, ALDH1A3, TFPI2, ARHGDIA, SERPINB5, CX3CR1, PCNA, CDCA3

Set: BRD-K44227013_ponatinib_HT29_24_h_3.33_um
